Organism: Homo sapiens
Source: Enrichr library LINCS L1000 Chem Pert
Set type: genes differentially expressed after treatment with a drug or compound
Resource: https://clue.io/

Up-regulated or higher (97):
KEAP1 F7 EPHA3 DAG1 PSPH ARHGAP29 ALOX5AP AAGAB CLASP2 CPN2 CDK10 CREB3L1 KDM5A ABCG4 EDA ITGA2B C2CD3 GP2 FRS2 ZNF862 ATN1 INSIG1 CMPK1 GJB5 APEH
CDKN2A MINDY1 KCNK10 LSM14A CPNE3 ETV5 ADARB1 CREBL2 GADD45A GOLGA1 WWC2 PIK3R3 AMDHD2 ELP4 BMP15 SLC25A14 MAP3K4 DLEC1 UTP14A ARL4C GNAT1 CPED1 ECEL1 BHMT2 ALDH7A1
FKBP1A EDEM3 ADAMTS2 C1QB APOA1 HADHA BCL7A CYP51A1 CALM1 CDO1 CALCRL ZNF586 DYNLL1 GP9 GYS1 AURKA PIP4K2B C1QA ATG9A HAB1 HMOX2 AP1G2 KYAT3 EMG1 BZW1
OLFML2B AFF1 CEP85 CACNB2 CACNA1D MTF2 CHMP6 CHIT1 IKBKB CA5BP1 RASL12 GRM8 NOL3 CBLL1 RPS6KA1 C9ORF38 ATP6V0E1 FBXO24 ADAM17 ACAT2 AP3S2 SMC1A

Down-regulated or lower (143):
PKLR, TSSK2, CACYBP, TPD52L2, CBFA2T2, GNG5, ABI2, GABRR2, AICDA, NRP2, CELF3, SRC, CRISP3, DLGAP4, CALU, CTTN, CPNE6, NRIP2, GYG2, ETHE1, ECPAS, UCP3, GPER1, SUV39H1, HSD17B11,
H2BC12, TCF12, ADAR, FBLN1, ATP8A1, YRDC, ACTG1, EDN1, CCDC170, YME1L1, CREB1, PGRMC1, CDC27, KCNA6, NRIP3, SYT11, GAPDH, CTNND1, HSPA13, ADSL, OXA1L, FFAR2, CARS2, TSEN2, PPFIBP2,
NUCB1, COX5A, COIL, BCAM, ATRAID, IL12A, GFPT1, S100A13, NAV2, ATP6V0C, ILK, VPS72, AMACR, CIRBP, PARD3, DNAI2, ITGB3BP, KIAA0319L, ATP6V1C1, HAX1, ITIH4, KIF1C, DPT, ALDH3A2, ACO2,
H2AC16, ARHGAP33, CFLAR, HNRNPA3, ADA, RPAP1, KHK, LCOR, CSPG5, ID3, EIF5A, GCAT, BHLHE40, NUP62, TWF2, ARPP19, API5, NOC2L, IGF1R, NPR2, HMG20B, IKBKB, GRM5, LOXL3, CLIC4,
ARHGAP12, QKI, CDC42BPA, CRYZ, ARHGAP32, BLK, SPTAN1, PDLIM2, CCNH, L1CAM, CLEC7A, TM2D3, CD207, RPL39L, CALY, BBC3, GJA5, AJAP1, CCDC30, KRT31, CALM1, CHL1, DEFB1, TIMP3, CNOT4,
HBB, ATP8B2, KRAS, PRR16, ELAC2, IFNA14, AMN, COA1, MTFR1, PPIA, CDK5RAP3, ID4, ADCK2, CLTB, ITGB3, ABAT, KIFBP, MFNG

Gene list: CPC016 NEU 24H-vorinostat-10.0
